Organism: Homo sapiens
Source: Enrichr library L1000 Kinase and GPCR Perturbations
Set type: genes differentially expressed after knockdown, knockout, mutation or overexpression of the named gene
Resource: https://clue.io/

Up-regulated or higher (300):
ADCY6, COL19A1, DDX28, EZH1, SP3P, SPIDR, CFAP410, LOC257152, ADAM17, NOS1AP, DCAF15, LRRC40, PCYT1B, CENPQ, MYEF2, NRAS, ACADVL, CDK13, ABR, MAML1, TAF13, PCGF1, APAF1, AMOT, SLC66A1,
PMS2P4, GEMIN7, SEMA3D, TUBGCP4, SRCAP, ICA1, ST3GAL5, CLN3, PPIB, WARS2, IL23A, ASMT, AP4E1, ZNF460, PRMT7, GRIK1, ITSN2, TACR1, GRM1, GPR45, DDO, ABCC9, IST1, SARS1, CDH8,
PRKCQ, TNNI3K, NKRF, BTN2A1, PSKH1, NSG2, BCL2L10, CADM4, KLK15, MTCH1, CDYL, FCF1, PCDH11X, ADD1, AVPR2, FUT9, HS3ST1, RCVRN, DNM1, EGFL6, SLC12A9, MYH13, HERC4, OCLM, CHD9,
IL36R, GDNF, MLLT10, AFDN, SLC25A30, LRCH3, RAB40AL, PCSK2, PCDHB6, PTPRN, PCDH1, FRMD1, ATXN7L1, RANBP10, PKD2L2, NOD1, ZNF280D, ALPI, NFATC3, STEEP1, SRP14, RNASE2, OGT, SYT5, LILRP2,
OR2H2, SAA3P, ADCYAP1R1, ATP6V0D1, ORAI2, OBSCN, PCDHGA1, DNAJA4, ILRUN, AMBN, INPP5K, WDFY3, CMA1, POLDIP3, WNT16, MTMR8, ALOX12, STAM2, CDX4, VIPR2, DCAF17, SCARB2, ACSM1, ALG13, GCDH,
RHEB, CCDC186, XIAP, AZGP1P1, PDGFB, TBX10, TUBGCP3, SMARCE1, CD22, RIPPLY3, SLC12A7, PSMC5, GJC2, SLC10A3, RRN3P1, RBM12B, PCDHGA8, TBC1D30, ZNF688, RORC, ZNF205, DOK3, SREBF2, CNGB3, FNDC8,
MEF2A, ENDOU, SPATA6L, FAM90A1, AAK1, ZHX3, H2BC3, LOC284244, SMG1, GTF3C5, CNTN5, MELTF, NDST1, CLDN11, TSHZ2, FAM193A, TOP6BL, MGAT5, ANK2, IQCK, BLZF1, CHRNA4, L3MBTL1, PTK6, GIPR,
ATF2, EFR3B, SPDEF, NIPAL2, FASN, KCNJ13, EFNA2, MYO7A, KRT19P2, SIAH1, SF3B1, ARHGAP4, KIAA0319, H4C6, KDM4B, CYRIB, TRIM46, LDLR, KIDINS220, CYP2A7P1, AKAP6, SPATA31C2, MGAT3, ACOT11, LHX5,
PRKN, PHLDB1, ADRB3, ATP4A, TRIM3, ELAC1, STK38, DCHS2, TMC6, PPARD, LCMT2, TRMT1L, IDI2-AS1, RAB40C, NOL10, TAOK2, SLC18A3, RAB3A, FGF23, TMC7, ADCY8, SCN7A, MTNR1B, VIM, IDUA,
EPB41L4A, PTPRA, PTPRC, PNPLA2, ZSCAN12, GRM5, ZBTB14, LRTM1, TBL1Y, CYTH3, RAB2A, SLC12A6, MKRN7P, ELP6, ZBED4, TRPC3, ARHGAP1, DRD3, RGS6, SNCG, GRM7, SELL, ANKRD12, SLC22A14, RENBP,
IDS, ZNF518A, MADCAM1, MAGEL2, ARID1A, RBM5, ZSWIM1, RASSF8, PTGIR, INO80D, ETV3, DENND6B, BMP3, ARMC8, SP2, ZNF391, RBCK1, BLK, ASMTL-AS1, USP2, SNAPC3, RERE, SNAP25, HACL2, SEZ6L,
GFER, CLDN17, SYT13, ST8SIA3, MYOZ2, USP34, RAB3GAP2, PDZD7, HSD17B2, CLCN6, UCP3, TUSC2, AZI2, CTNNA3, IKZF2, RAI14, MTSS2, PCMTD2, SENP7, HMGCR, ANKS1B, ZNF668, UFL1, ADAM22, SH3BP2

Down-regulated or lower (300):
ABCB9 ABCD1 ACBD3 ADAMTSL4 ADPRH AGO1 AIRIM AKAP13 AMH ANTXR1 AQP2 ASB4 ASCL3 ATG13 ATP6V0A2 AURKC AVP AVPR1B B3GALT5 B3GAT3 B4GALNT1 B4GALT7 BAIAP2L2 BAIAP3 BCO1
BIRC5 BLCAP BTBD18 BTN2A2 BTN3A1 BUB1 BUB1B C10orf95 C14ORF56 CABP5 CCDC134 CCNO CCR6 CCT8L2 CCZ1 CD44 CDC20 CDC45 CGGBP1 CKAP2 CLBA1 CLCC1 CLN6 CNOT9 COPS3
CRKL CRYBA4 CRYGA CTAGE11P CTPS2 DDX47 DELEC1 DHX35 DIAPH3 DLK2 DMWD DNAAF8 DOT1L DRD4 DUSP4 EEF1G EFCAB6 EFHC2 EGOT EIF2B3 EPHA5 EPO ERAP2 ERC2-IT1 ESRRB
ESS2 EXOG FAM106A FASLG FBXO24 FGF22 FKBP15 FLJ21369 FN3KRP FOXD2 FOXM1 FRMD8 FXR2 GABRR1 GAPDH GCAT GDF5 GFM1 GH2 GLP1R GLRX3 GNRHR GP6 GPATCH4 GPR25
GRIK3 GSK3A GTSE1 GUCA1B HCFC1 HLA-DOA HLA-DQB2 HRH3 HUS1 HYDIN ICOS IGH IGHA1 IGHG1 IGKV1D-8 IKZF4 IL12B INSL6 IQCB1 ITGA9 ITGB1 KCNV2 KIAA1654 KIF4A KIR2DL1
KLHL18 KLHL22 KRT37 LIMK1 LOC100131298 LOC145678 LOC646934 LOC729799 LONRF3 LPL LY6G6E MAPK4 MBL1P MC5R MCPH1 MED8 MLNR MOGS MOS MTHFSD MYBBP1A MYCNOS NCAPH2 NCLN NDUFAF5
NEU2 NME7 NOC2L NPHP4 NRDE2 NT5M NTN3 NUDT7 NUP153 NUP155 NUP214 NUP50 OPN1SW OR10H2 OR11A1 OR1F2P OR2B2 OR2J2 OR2W1 OR6A2 OR7A17 OR7E24 OXSM OXT PANK4
PCDHA10 PER2 PGRMC1 PITPNB PIWIL2 PLEKHM1 POFUT2 POM121L9P POU6F1 PPBPP2 PPM1F PPP2R5A PPP3CB PPY2P PRORP PRR16 PSMC4 PSMD4 PSORS1C1 PTPN6 PVT1 RAB36 RAP1B RAVER2 RBM12B-AS1
RECQL5 RGR RGSL1 RNF17 RORB RPL17 RPL21 RPL23A RPL27 RPL32 RPL35A RPL41 RPL7A RPL9 RPLP0 RPN1 RPS10 RPS13 RPS14 RPS15 RPS15A RPS18 RPS23 RPS27 RPS28
RPS29 RPS3 RPS3A RPS4X RPS6 RPSA RRP8 RXFP3 SAP130 SDC1 SEMA7A SENP3 SFT2D2 SGK2 SH3TC2 SLC5A4 SMIM2 SMNDC1 SPTLC3 SQSTM1 SRSF9 SSNA1 SSTR1 SSX3 SSX7
STUB1 STX11 STYXL1 TAAR2 TAB1 TADA2A TBL2 TBX4 TCOF1 TES TEX28 TFDP1 TIMELESS TOMM22 TOP3A TPI1 TPP2 TRAIP TRAV8-3 TRBV10-2 TRGV5 TRMO TSHB TTI2 TTLL4
TTLL5 TYMS TYW1 UBC UBQLN3 ULBP2 UMPS URB2 USP29 VENTXP1 VPS50 VPS9D1 WDCP WDR25 WRNIP1 XCR1 YBX2 ZBP1 ZBTB7B ZIC4 ZNF174 ZNF205-AS1 ZNF324B ZNF580 ZNHIT6

Gene list: KDR knockdown 96h HCC515
